Set: Glasdegib_HS-578T
Species: Homo sapiens
Database: Harmonizome dataset Tahoe Therapeutics Tahoe 100M Perturbation Atlas
Description: Glasdegib perturbation in HS-578T cell line (Tahoe Therapeutics)
Set type: drug perturbation
Association: gene-drug perturbation associations by differential expression of gene following drug perturbation
Measurement: gene expression by RNA-seq

Increased expression (100):
SERPINE1, TRIO, SPARC, TIMP3, HSP90B1, NDRG1, COL6A3, UBR5, PDE10A, ATP13A3, PLOD2, VEGFA, HSP90AB1, SPOCK1, KCNMA1, STC1, CADM1, BNIP3L, MYH9, FMNL2, DOCK5, VCAN, GBE1, P4HA1, ERRFI1,
RUNX1, UBA6, ELL2, NAV2, JARID2, ESYT2, SETD5, DLG1, PDIA3, IGFBP3, HIVEP2, PTK2, RERE, GOLGA4, NPM1, ANKRD11, SPAG9, ERO1A, ZNF292, SQLE, COL5A1, LUC7L3, FAM13A, YEATS2, ADAM17,
KMT2E, PDIA6, RNF145, MYO10, ARRDC3, OGA, MTSS1, SLC5A3, PPP1CB, MRTFA, MSN, ITGA2, MYL6, TMEM165, UGCG, ZFAND3, RBPJ, SMAD3, HSP90AA1, HNRNPR, COL1A2, ENO1, INSIG2, COPA, MMAB,
DDIT4, HYCC1, HILPDA, CCNY, QKI, EFNA5, FXR1, KMT2C, MACF1, MRPS6, TPR, RPS6, ADAMTS6, RBFOX2, SPTBN1, UACA, TOP2B, HELZ, KDM2A, CCNL1, ANXA1, MED13L, TMF1, FLNB, LIMS1

Decreased expression (100):
- FN1 (fibronectin 1)
- GAPDH (glyceraldehyde-3-phosphate dehydrogenase)
- HSPA5 (heat shock protein family A (Hsp70) member 5)
- EXT1 (exostosin glycosyltransferase 1)
- TMSB10 (thymosin beta 10)
- NKAIN3 (sodium/potassium transporting ATPase interacting 3)
- COL1A1 (collagen type I alpha 1 chain)
- CXCL8 (C-X-C motif chemokine ligand 8)
- CD44 (CD44 molecule (IN blood group))
- RPL35A (ribosomal protein L35a)
- OSMR (oncostatin M receptor)
- LOC112694756 (uncharaterized LOC112694756)
- PARP14 (poly(ADP-ribose) polymerase family member 14)
- ACTG1 (actin gamma 1)
- VCL (vinculin)
- DCBLD2 (discoidin, CUB and LCCL domain containing 2)
- PDLIM5 (PDZ and LIM domain 5)
- PALLD (palladin, cytoskeletal associated protein)
- TRPS1 (transcriptional repressor GATA binding 1)
- STAT1 (signal transducer and activator of transcription 1)
- EGR1 (early growth response 1)
- GLIS3 (GLIS family zinc finger 3)
- HLA-B (major histocompatibility complex, class I, B)
- FTH1 (ferritin heavy chain 1)
- LDHA (lactate dehydrogenase A)
- MAP1B (microtubule associated protein 1B)
- IL6ST (interleukin 6 cytokine family signal transducer)
- SLC39A14 (solute carrier family 39 member 14)
- PAPPA (pappalysin 1)
- CALR (calreticulin)
- MARCKS (myristoylated alanine rich protein kinase C substrate)
- HMGA2 (high mobility group AT-hook 2)
- TPT1 (tumor protein, translationally-controlled 1)
- ICAM1 (intercellular adhesion molecule 1)
- CLIC4 (CLIC family member 4)
- MAML2 (mastermind like transcriptional coactivator 2)
- LGALS1 (galectin 1)
- RIGI (RNA sensor RIG-I)
- SOD2 (superoxide dismutase 2)
- DPYSL3 (dihydropyrimidinase like 3)
- SLC7A2 (solute carrier family 7 member 2)
- LOX (lysyl oxidase)
- RRBP1 (ribosome binding protein 1)
- TUBB (tubulin beta class I)
- LTBP1 (latent transforming growth factor beta binding protein 1)
- MBNL1 (muscleblind like splicing regulator 1)
- RPL8 (ribosomal protein L8)
- TAPBP (TAP binding protein)
- FTL (ferritin light chain)
- DPYD (dihydropyrimidine dehydrogenase)
- MX2 (MX dynamin like GTPase 2)
- IER3 (immediate early response 3)
- SP100 (SP100 nuclear body protein)
- NABP1 (nucleic acid binding protein 1)
- VDAC1 (voltage dependent anion channel 1)
- CNTN5 (contactin 5)
- HDLBP (high density lipoprotein binding protein)
- ITGB1 (integrin subunit beta 1)
- RAB7A (RAB7A, member RAS oncogene family)
- RAB2A (RAB2A, member RAS oncogene family)
- ZFPM2 (zinc finger protein, FOG family member 2)
- ARF1 (ARF GTPase 1)
- RPL30 (ribosomal protein L30)
- PDE4D (phosphodiesterase 4D)
- PLSCR1 (phospholipid scramblase 1)
- SVIL (supervillin)
- ZNF644 (zinc finger protein 644)
- CANX (calnexin)
- JAK2 (Janus kinase 2)
- CAVIN1 (caveolae associated protein 1)
- RPLP0 (ribosomal protein lateral stalk subunit P0)
- ACTN4 (actinin alpha 4)
- HMGA1 (high mobility group AT-hook 1)
- NRP1 (neuropilin 1)
- RACK1 (receptor for activated C kinase 1)
- RPS24 (ribosomal protein S24)
- COL3A1 (collagen type III alpha 1 chain)
- RPLP1 (ribosomal protein lateral stalk subunit P1)
- RASAL2 (RAS protein activator like 2)
- GNB1 (G protein subunit beta 1)
- H1-0 (H1.0 linker histone)
- BRIP1 (BRCA1 interacting DNA helicase 1)
- NREP (neuronal regeneration related protein)
- CPQ (carboxypeptidase Q)
- ZNFX1 (zinc finger NFX1-type containing 1)
- NFKBIZ (NFKB inhibitor zeta)
- HLA-C (major histocompatibility complex, class I, C)
- BSG (basigin (Ok blood group))
- CAP1 (cyclase associated actin cytoskeleton regulatory protein 1)
- RALY (RALY heterogeneous nuclear ribonucleoprotein)
- ABL2 (ABL proto-oncogene 2, non-receptor tyrosine kinase)
- ZEB2 (zinc finger E-box binding homeobox 2)
- NCOA7 (nuclear receptor coactivator 7)
- IFIH1 (interferon induced with helicase C domain 1)
- CAPZB (capping actin protein of muscle Z-line subunit beta)
- ISG15 (ISG15 ubiquitin like modifier)
- SAMD9 (sterile alpha motif domain containing 9)
- RPL28 (ribosomal protein L28)
- SRGN (serglycin)
- ST3GAL1 (ST3 beta-galactoside alpha-2,3-sialyltransferase 1)
